# CPC012 PC3 24H-BRD-A19248578-10.0

Organism: Homo sapiens
Source: Enrichr library LINCS L1000 Chem Pert
Set type: genes differentially expressed after treatment with a drug or compound
Resource: https://clue.io/

Up-regulated or higher (53):
- ALDH1L1 (aldehyde dehydrogenase 1 family member L1)
- ANXA2P1 (annexin A2 pseudogene 1)
- ANXA2P2 (annexin A2 pseudogene 2)
- APEH (acylaminoacyl-peptide hydrolase)
- APOE (apolipoprotein E)
- ARHGAP19 (Rho GTPase activating protein 19)
- ARID5B (AT-rich interaction domain 5B)
- ATF1 (activating transcription factor 1)
- ATF2 (activating transcription factor 2)
- ATXN10 (ataxin 10)
- ATXN2L (ataxin 2 like)
- AURKA (aurora kinase A)
- BAZ2B (bromodomain adjacent to zinc finger domain 2B)
- BEX4 (brain expressed X-linked 4)
- BRD3OS (BRD3 opposite strand)
- CAV2 (caveolin 2)
- CCDC144A (coiled-coil domain containing 144A)
- CCNA2 (cyclin A2)
- CDC25B (cell division cycle 25B)
- CDK6 (cyclin dependent kinase 6)
- CEBPD (CCAAT enhancer binding protein delta)
- CEP76 (centrosomal protein 76)
- CFH (complement factor H)
- CLEC4A (C-type lectin domain family 4 member A)
- CLN8 (CLN8 transmembrane ER and ERGIC protein)
- CPD (carboxypeptidase D)
- CTNNAL1 (catenin alpha like 1)
- CYP2R1 (cytochrome P450 family 2 subfamily R member 1)
- DCAF11 (DDB1 and CUL4 associated factor 11)
- DPP3 (dipeptidyl peptidase 3)
- DST (dystonin)
- DSTNP2 (DSTN pseudogene 2)
- DUSP22 (dual specificity phosphatase 22)
- DYNC1LI2 (dynein cytoplasmic 1 light intermediate chain 2)
- EI24 (EI24 autophagy associated transmembrane protein)
- ETV2 (ETS variant transcription factor 2)
- FZD9 (frizzled class receptor 9)
- GRK6 (G protein-coupled receptor kinase 6)
- HIC2 (HIC ZBTB transcriptional repressor 2)
- HNRNPH3 (heterogeneous nuclear ribonucleoprotein H3)
- HOXB8 (homeobox B8)
- NEU2 (neuraminidase 2)
- NOS3 (nitric oxide synthase 3)
- OR2B2 (olfactory receptor family 2 subfamily B member 2)
- PAX4 (paired box 4)
- PLCE1 (phospholipase C epsilon 1)
- PLS1 (plastin 1)
- PPFIBP1 (PPFIB scaffold protein 1)
- PRR14 (proline rich 14)
- RAD50 (RAD50 double strand break repair protein)
- RAP1GAP (RAP1 GTPase activating protein)
- RTN3 (reticulon 3)
- SMARCA4 (SWI/SNF related BAF chromatin remodeling complex subunit ATPase 4)

Down-regulated or lower (54):
- CDKL5 (cyclin dependent kinase like 5)
- RAI14 (retinoic acid induced 14)
- CD84 (CD84 molecule)
- GNB3 (G protein subunit beta 3)
- ITCH (itchy E3 ubiquitin protein ligase)
- CCL18 (C-C motif chemokine ligand 18)
- STAT5B (signal transducer and activator of transcription 5B)
- CIAO3 (cytosolic iron-sulfur assembly component 3)
- EGFR (epidermal growth factor receptor)
- YJU2 (YJU2 splicing factor homolog)
- CDH18 (cadherin 18)
- SINHCAF (SIN3-HDAC complex associated factor)
- AMH (anti-Mullerian hormone)
- DUSP3 (dual specificity phosphatase 3)
- ALOX12 (arachidonate 12-lipoxygenase, 12S type)
- GABRG2 (gamma-aminobutyric acid type A receptor subunit gamma2)
- PSME2 (proteasome activator subunit 2)
- CAPRIN2 (caprin family member 2)
- GFI1B (growth factor independent 1B transcriptional repressor)
- EED (embryonic ectoderm development)
- ARHGEF40 (Rho guanine nucleotide exchange factor 40)
- FERMT2 (FERM domain containing kindlin 2)
- CES3 (carboxylesterase 3)
- AAK1 (AP2 associated kinase 1)
- TXNL4B (thioredoxin like 4B)
- FRAT2 (FRAT regulator of Wnt signaling pathway 2)
- ESRRA (estrogen related receptor alpha)
- PRKACA (protein kinase cAMP-activated catalytic subunit alpha)
- CIB2 (calcium and integrin binding family member 2)
- TP53BP2 (tumor protein p53 binding protein 2)
- JMJD6 (jumonji domain containing 6, arginine demethylase and lysine hydroxylase)
- TERF2IP (TERF2 interacting protein)
- ZC2HC1C (zinc finger C2HC-type containing 1C)
- CDC14A (cell division cycle 14A)
- CD47 (CD47 molecule)
- P4HTM (prolyl 4-hydroxylase, transmembrane)
- RTL10 (retrotransposon Gag like 10)
- DEGS1 (delta 4-desaturase, sphingolipid 1)
- AHSA1 (activator of HSP90 ATPase activity 1)
- C22orf31 (chromosome 22 open reading frame 31)
- AP1M2 (adaptor related protein complex 1 subunit mu 2)
- CETP (cholesteryl ester transfer protein)
- APAF1 (apoptotic peptidase activating factor 1)
- KIR3DL1 (killer cell immunoglobulin like receptor, three Ig domains and long cytoplasmic tail 1)
- CD86 (CD86 molecule)
- COASY (Coenzyme A synthase)
- DPP6 (dipeptidyl peptidase like 6)
- OXCT1 (3-oxoacid CoA-transferase 1)
- CYP1A1 (cytochrome P450 family 1 subfamily A member 1)
- CHD8 (chromodomain helicase DNA binding protein 8)
- ZNF586 (zinc finger protein 586)
- DAXX (death domain associated protein)
- ARL1 (ARF like GTPase 1)
- CDHR5 (cadherin related family member 5)
